Gene set: CPC008 PC3 24H-ncgc00189393-02-10.0
Species: Homo sapiens
Database: Enrichr library LINCS L1000 Chem Pert
Set type: genes differentially expressed after treatment with a drug or compound
Resource: https://clue.io/

Up-regulated or higher (21):
ACTL8 AHNAK ASMT B4GALT4 BLOC1S1 CDC5L CHI3L1 CPS1 CYP2A7 DLGAP4 EHD1 EPB41L2 ETS2 GNAI3 HCG4 KDSR RASGRF1 SPR ZPBP ZSCAN12 ZYX

Down-regulated or lower (25):
DR1, PRPF4, PGAM1, ZKSCAN5, ATP6V0A1, SLC27A3, IGHMBP2, SOS2, IPO7, CUL9, BIRC5, CCDC86, PCBD1, HUS1, ZNF355P, IDUA, HUNK, PSORS1C2, PHKA1, YME1L1, NOX4, ETS1, IL27RA, TXNRD1, GABPB1
